Set: CPC015 SKB 24H-gw 7647-10.0
Species: Homo sapiens
Database: Enrichr library LINCS L1000 Chem Pert
Set type: genes differentially expressed after treatment with a drug or compound
Resource: https://clue.io/

Up-regulated or higher (209):
ACOX3, ACTL8, ADAM20, ADAMTS8, ADCY9, ADSL, AGAP2, AGK, AK2, AKAP8, ALDH18A1, ALDH3B1, ALDH6A1, ALMS1, AMACR, ANXA2P1, ANXA2P2, AP2S1, APMAP, AQP1, ARFRP1, ARHGAP35, ARID1A, ARID4B, ARNT2,
ARPC4, ASMT, ASMTL, ATF4, ATG3, ATP2A2, ATP2C1, ATP6V0E1, ATXN7L1, B3GALT2, B9D2, BAZ2A, BBS10, BCAN, BDH1, BEND5, BLVRA, BRAP, BTF3, BTN3A3, C6orf62, CAB39, CACNB1, CALU, CAND2,
CASP10, CCR3, CD40, CD44, CD47, CDC14B, CDC6, CDK17, CENPQ, CEP135, CHCHD7, CHD3, CLCNKB, CLN5, CMPK1, COPS7A, COPZ2, COQ8A, CPNE3, CREBZF, CTRB2, CYP3A43, CYSLTR2, DCUN1D4, DHRS12,
DLEC1, DNAH9, DNAJA2, DUOX2, DYNLL1, EDA2R, EED, ELK1, ELL, ENPP1, EPB41L1, EPM2AIP1, ERBIN, EVL, EYA2, FAH, FAM184A, FAM234B, FGFR2, FKBP4, FOXD2, FUT9, FZD1, GABBR2, GABRP,
GAPDH, GCAT, GLO1, GNAS, GOLGB1, GOSR1, GPR161, GRK5, HDGFL3, HERPUD1, HFE, HLA-DRA, HLF, HMBS, HNRNPH2, HSPA8, HYOU1, IER3IP1, IFNA2, IGF1R, ILF3, ITGB3, KCNF1, KCNS3, KLHDC10,
KLHL22, KRT31, L1CAM, LSM14A, M6PR, MAP3K3, MBNL2, MCOLN1, MIS18A, MNAT1, MRM1, MSX1, MTCL1, NABP2, NCOA3, NEDD4L, NFX1, NIT1, NOL3, NOTCH1, NOX4, NPC1, NPEPL1, NPY6RP, NQO2,
NR2F6, OPLAH, OSM, PAIP1, PAN2, PFKL, PIK3C3, PLXNC1, PLXND1, PMPCA, PNKP, PNLIPRP2, PPARD, PPP1R7, PPP2R5D, PPP2R5E, PRDX3, PROS1, RAB3GAP2, RARB, RASGRF1, REEP4, RENBP, RFXANK, RGS5,
RPA1, RPL10L, RREB1, RRP12, RXYLT1, SLC35A1, SMAD3, SOX11, SPAG4, SPAG7, ST3GAL6, ST6GAL1, SYK, TENT4A, TMEM230, TMEM97, TNFSF13, TRAPPC6A, TSKU, UBE2L6, UTP14A, VAT1, WIPF2, WNT7A, WSB2,
YWHAE, ZBTB35, ZNF274, ZNF443, ZNF787, ZNHIT2, ZNHIT3, ZNHIT6, ZSWIM1

Down-regulated or lower (113):
ABCD3, ACSF2, ACTB, ADAM23, ADGRE5, AGTR2, ALDH9A1, ALDOA, ANGEL2, ANKRA2, APRT, ARID4B, ATG12, ATP6V0A1, ATP6V0A2, BCKDK, BCL10, BDH2, BRD4, C1GALT1, C3, CAPRIN1, CCL17, CD84, CDK1,
CLEC1B, COL11A2, COL4A3, COX7A2, COX7B, CTBP2, CTSS, CTSZ, DDX47, DEFB1, DLGAP4, DPT, DSG2, DUSP26, E2F1, ECPAS, EFCAB11, EID1, EIF1AX, EPAS1, EVA1B, FABP6, FOXM1, GABRA4, GTF3A,
GTF3C2, HCG4B, HOXB8, HSPH1, IGF2R, IL12A, IL17RB, INSL6, INVS, JMJD7, JPT2, KCND3, KCNH4, KIAA0319L, KIAA0894, KIF3C, KLF2, KNG1, LOXL1, LRTM1, MAPRE3, MEAK7, MELK, MLEC, MPZL1,
MVB12B, NALF2, NOSIP, NPHS1, NPHS2, NR2E3, NTRK2, PHC1, PIK3R3, PLEKHH3, PPFIBP2, PPP2R5D, PPWD1, PRDX6, PTCD1, PTPA, PTPRC, RADX, RASGRP2, RFC2, RNF34, SLC19A4P, SMYD3, SYNRG, TAF7L,
TALDO1, TANC2, TBC1D1, TBC1D9, TCAF1, TCF12, TCP11L1, TERF1, TMEM74B, TP53BP2, URI1, VCL, ZBTB24
